BCB000038
Homo sapiens, DSigDB

Evidence: expression signature from Connectivity Map microarrays

Down in MCF7 cells (3):
LINC00273, SKIL, TMPO

Up in MCF7 cells (3):
DOK5, RECK, SCD5
